Organism: Homo sapiens
Source: Harmonizome dataset Carcinogenome Chemical Perturbation Carcinogenicity Signatures
Set type: small molecule perturbation
Association: gene-small molecule perturbation associations by differential expression of gene following small molecule perturbation
Measurement: gene expression by L1000 assay

Increased expression (52):
- NUDT9 (nudix hydrolase 9)
- GPER1 (G protein-coupled estrogen receptor 1)
- STAP2 (signal transducing adaptor family member 2)
- PPARG (peroxisome proliferator activated receptor gamma)
- NOTCH1 (notch receptor 1)
- UBQLN2 (ubiquilin 2)
- ABCC5 (ATP binding cassette subfamily C member 5)
- STIMATE (STIM activating enhancer)
- DCUN1D4 (defective in cullin neddylation 1 domain containing 4)
- INPP4B (inositol polyphosphate-4-phosphatase type II B)
- ABHD6 (abhydrolase domain containing 6, acylglycerol lipase)
- PEX11A (peroxisomal biogenesis factor 11 alpha)
- CARMIL1 (capping protein regulator and myosin 1 linker 1)
- EVL (Enah/Vasp-like)
- ST3GAL5 (ST3 beta-galactoside alpha-2,3-sialyltransferase 5)
- PIP4K2B (phosphatidylinositol-5-phosphate 4-kinase type 2 beta)
- TP53BP2 (tumor protein p53 binding protein 2)
- RNF167 (ring finger protein 167)
- RRAGA (Ras related GTP binding A)
- SIRT3 (sirtuin 3)
- PIH1D1 (PIH1 domain containing 1)
- TRIM21 (tripartite motif containing 21)
- PHKA1 (phosphorylase kinase regulatory subunit alpha 1)
- RMDN3 (regulator of microtubule dynamics 3)
- IKBKE (inhibitor of nuclear factor kappa B kinase subunit epsilon)
- IGFLR1 (IGF like family receptor 1)
- PWWP3A (PWWP domain containing 3A, DNA repair factor)
- ACOX1 (acyl-CoA oxidase 1)
- PRPSAP1 (phosphoribosyl pyrophosphate synthetase associated protein 1)
- TGFBR2 (transforming growth factor beta receptor 2)
- CIRBP (cold inducible RNA binding protein)
- CYP2J2 (cytochrome P450 family 2 subfamily J member 2)
- COL11A1 (collagen type XI alpha 1 chain)
- NFATC4 (nuclear factor of activated T cells 4)
- H2BC12 (H2B clustered histone 12)
- HRAS (HRas proto-oncogene, GTPase)
- MED13 (mediator complex subunit 13)
- SREBF2 (sterol regulatory element binding transcription factor 2)
- BET1L (Bet1 golgi vesicular membrane trafficking protein like)
- RAB5B (RAB5B, member RAS oncogene family)
- PCDH17 (protocadherin 17)
- CDC45 (cell division cycle 45)
- LRRN2 (leucine rich repeat neuronal 2)
- PGRMC2 (progesterone receptor membrane component 2)
- CCNF (cyclin F)
- TUBB6 (tubulin beta 6 class V)
- TRAFD1 (TRAF-type zinc finger domain containing 1)
- BAHD1 (bromo adjacent homology domain containing 1)
- PSMD13 (proteasome 26S subunit, non-ATPase 13)
- KLF15 (KLF transcription factor 15)
- ZNF222 (zinc finger protein 222)
- KIF17 (kinesin family member 17)

Decreased expression (38):
CDC20, LDHD, CCNB2, PKIG, HAT1, TARBP1, CCDC86, TRIB3, IARS2, NT5DC2, MAP7, GDF15, DHRS7, HMG20B, YME1L1, OXA1L, GRN, ZMIZ1, FIS1, MAPK13, TES, FAIM, ATP6V0B, MUTYH, IGFBP6,
FTO, MAP4K4, SNX2, GSE1, NRIP1, MMP3, SP3, MRPL42, COG5, NBPF19, PBK, AZGP1, EIF5

Set: CRCGN011_HEPG2_24H:N06
furan 1.19 um perturbation at 24 h in HEPG2 (Carcinogenome)
